Organism: Homo sapiens
Source: Harmonizome dataset LINCS L1000 CMAP Signatures of Differentially Expressed Genes for Small Molecules
Set type: small molecule perturbation
Association: gene-small molecule associations by differential expression of gene following small molecule perturbation
Measurement: gene expression by L1000 assay

Increased expression (41):
MMP7, IGFBP7, CDH11, WDTC1, VNN1, STEAP1, YWHAE, PHGDH, ATP6V0E1, 1060P11.3, BANK1, MORC4, RHOB, P3H2, NNMT, RPL37A, SLC7A5, TSC22D3, ABCC4, ABLIM1, DPYSL2, IFI6, FST, ALCAM, IFI27,
CA12, SLC7A11, WNT5A, SEC22B, DAB2, LYZ, PAPSS2, TBC1D9, C6orf62, TXN, IL1R2, EIF4B, DDAH1, TIMM9, SULT1C2, P4HTM

Decreased expression (20):
SCNN1A, ATP1B3, PCBP2, ADH1B, SST, LRRFIP1, RBMS1, RPS4Y1, DDX3Y, ASPN, EIF5B, NCAM1, SCD, PTMA, L1CAM, GNAS, TGM2, SOX11, ALDH1A3, TGFBR3

Gene list: BRD-K34170797_-666_MCF7_24.0_h_10.0_um
